Gene set: STK38 knockdown 96h MCF7
Species: Homo sapiens
Database: Enrichr library L1000 Kinase and GPCR Perturbations
Set type: genes differentially expressed after knockdown, knockout, mutation or overexpression of the named gene
Resource: https://clue.io/

Up-regulated or higher (300):
H4C2, KLF17P1, IGSF9B, RRH, LIMD1, LOC100134713, NPVF, HYAL4, MR1, ZNF84, TBC1D2, PLA2R1, EEF2, ATP2B3, CCN4, ESS2, ZNF500, CCNK, TBC1D22B, SREBF2, BAZ1B, ZDHHC3, R3HCC1L, RPS6KA6, FNDC11,
SLC24A1, KLHL35, SCUBE3, PRKAR2A, VRTN, NDUFAF5, PKD2L2, HAP1, CRB1, COL4A3, PTPN21, MARCHF5, CHRNA10, GPR85, RPL29, HSP90AA1, MKLN1, RAB11A, FSCN2, MFGE8, OGFR, PHC3, PIK3C3, KCNK13, LCAT,
SMR3B, FAM174B, ITGAM, MATN1, RBBP4, ZC3H3, PPP3CC, HRK, LOC100131825, EEA1, TSC2, BRAF, ASCC1, CNOT2, DIAPH2, KCNC2, ZKSCAN8, UBA52, RNF6, ERC2-IT1, HDAC11, BDKRB1, GAB1, CCNI, SFT2D2,
CCR4, ATXN3, LRCH4, CTSD, PRPS1L1, VPS53, HIVEP3, TK2, CDR1, HSF2BP, FLJ20712, ZNF3, SCAND2P, ZXDB, MAP3K2, CYB5B, KCNK2, BAIAP2L2, PDCD1LG2, EXOSC7, KSR1, FIP1L1, CCT8L2, SLC35H1, SDC1,
KPNA1, YTHDF2, ACVR1B, SOCS1, COX16, SLIT3, SLC38A12, MYEF2, KANSL3, UBFD1, ARL2BP, CTCF, ZZEF1, MEAK7, SMIM2, ZNF408, NACA4P, FGFR3, GM2A, ZNF224, POFUT2, CHRNE, VWA7, SPR, DCC,
ZNF696, DUSP9, HES2, BTBD7, TAS2R13, ADAMTS2, SSUH2, CACFD1, CGGBP1, RGS12, ZNF208, TAS2R9, AGPAT3, LCOR, SNAPC3, EZR, ATP6V1D, ACTB, RPS2P45, ACTR8, ELL, ZNF225, MFAP3L, RAB11FIP5, GTPBP1,
SOX13, THRA, NR2C2, KCNS1, PEF1, CIITA, ESRRA, DRICH1, SOCS7, DICER1, TXNRD2, CHSY1, RCAN1, ETV3, GNL2, RFX3, KCNJ1, ATP12A, SUPT7L, HEMK1, INPP5K, EML2, FLJ11710, STARD8, PROP1,
CYP19A1, KLHL20, EVC, LINC01565, ADORA1, MC5R, NMT1, PHLDA2, ARPC1B, DDX28, RARB, ALOXE3, BRAP, ZFYVE9, ZNF668, MAGEB3, VPS9D1, COPE, ZFX, FRAS1, SRPK2, KCNQ3, ACBD4, TMEM115, CLN8,
TMEM63A, DCLK2, PPIA, PPFIBP2, ARFGEF2, SLC39A9, GABRA3, SGCD, ASIC3, MDM2, TRMO, BARX2, RASSF9, SLC22A13, FLCN, SEMA3D, CCDC30, ZNF335, CNOT4, AP2A2, UBE3A, REEP4, PLA2G2E, TOM1L2, SRRT,
SCTR, STEEP1, CEP135, BCL10, LINC01711, BRF2, LRRN2, CDH20, FGF18, ZKSCAN5, PHLDA3, WDR33, KAZN, ZNF460, VEZT, GRIA4, POLDIP3, EMX1, ANXA11, HRH2, OCM2, CLEC1A, NEU2, ZNF44, FEM1B,
BCL2L11, NAA60, USP53, HSPE1, GUCY1A2, KRT38, GRIP2, MTNR1A, RPS8, B4GALT1, USP49, DGCR2, CHML, MIER2, KCNK15, LRRC1, TEP1, COL4A4, KRT9, HMGB1, GAK, APOL5, RBM19, GTF2E1, MAP3K13,
HNRNPA2B1, USP2, ARFGAP1, LUZP4, GSTK1, DCUN1D2, CCR8, ABRAXAS2, CLIC2, EPB41L1, SNX29, RNF8, TLX1, VPS26C, TAF1D, DOCK3, MTERF1, ANKS1B, LOC646934, PCDH11X, SELPLG, HNRNPA1, CCDC186, CHRNB4, DNASE2B

Down-regulated or lower (300):
JAK3, METAP1, OTUD4, PDE5A, GALR3, F2RL3, TUFM, THAP11, SLC25A42, NPR2, LAG3, SLC66A3, B3GNT4, GPATCH4, PRKAA1, GNGT1, TAS2R7, ITGA2B, SPTBN4, LYZL6, TAS2R14, APEX2, PTPRCAP, HTR6, EVI5,
CRISP1, FKRP, RPS3A, IQCH, CSHL1, CNGA3, KCNMB2, ABCB11, MAPK4, CATR1, ICE1, H2BC3, DAP3, PRDM13, RGS6, CHRM5, FOXE3, TMX4, CEACAM4, AMHR2, JOSD1, GLRA3, HCRT, SLC4A7, TACR3,
MAML3, CEP250, PF4V1, DAB1, TOR1AIP1, PPP1R3A, SIGLEC8, CERNA1, PIK3R4, SLC28A2, RARS2, SAA3P, IFNA16, ZNF813, VDAC1, EIF3E, ARMCX4, HMGXB3, PPFIA3, FASLG, MPL, CSF1R, PLCH1, SIRT3, CNP,
SCLY, QPCTL, NPAT, EFHC2, PASK, EFCC1, RPL18, NXF1, C22orf46P, SLC5A7, IDI2-AS1, RPL5, SDHAP1, PBOV1, TAF7L, IFT46, PTPRJ, PCDHB17P, MROH7, N4BP2L2-IT2, KRT18, GON4L, GSS, GNAT1, RAB40AL,
RPN1, PCDHB8, UNC93A, SLC25A3, CD28, PCDHB1, SLC25A5, OMP, IGHG1, DENND6B, CA1, MRC2, BTN3A3, IGH, COPS6, SPACA1, MTMR8, GP9, NOS1, ARHGAP44, PPEF2, SLC5A4, FBXW10B, MIP, BOLA1,
HTR2C, OR2J2, DNAH2, ARMC9, ATP1B4, ZNF571, SNX29P2, TRIM10, PTMA, SMAD9, RYK, NT5M, RPL10, ARHGEF12, ATG10, NAE1, SLC1A4, SLC5A5, C3orf36, MASP2, IQSEC3, ZNF215, ZMYM6, RPL35, TAL1,
MUSK, CDC14A, IFNA6, MASP1, LRRC75B, SPEF1, KCNAB3, OR12D2, IFNA4, RPS25, HCRTR2, RSBN1, PRSS50, TBC1D1, LOC400084, RPS17, L2HGDH, PPIAL4A, ZNF692, TMED10, OR2S2, CELF3, FAM66D, DRD1, ARHGAP28,
DNAAF8, ZNF440, CD101, CYP2U1, ADARB1, HOXB8, CUL4A, TIMCC, DNAJC28, TEX13B, HCFC1, RPL31, ITGB3, MGAT3, GSTCD, MAN1A2, JPH2, DNAH6, PGGHG, DYM, OR10J1, ATXN2, LACTB2, ZIC4, CEACAM21,
ALMS1, LINC01558, ISG20L2, NOL11, ERAP1, KCNH6, RHO, ZNF80, OR7E87P, PSMD4, IL21, TRPC3, RPL7, GPR31, SNTA1, IFNA7, UBE2S, PRAMEF12, TRPC7, MIA2, RPS6, RPL15, ULK4, GRPR, PYGM,
AOC4P, TMEM8B, PREX2, HHLA1, CALY, PRPF31, BCKDHB, PPARA, TRD, ZNF41, FLJ11292, RGSL1, SYDE1, MERTK, TAS2R4, CYSLTR1, ZFAND1, BCS1L, CREB3L2, ZNF835, HTR1D, NPY2R, SP3P, RAN, BMP3,
HSD17B10, SEMG2, HECW1, PSMA5, LOC57399, YIF1B, SLC25A17, METAP2, ST20, MAGEC2, PARP11, GP6, MT1X, CLUL1, ADAMTS20, DELE1, LGALS14, ANP32CP, CASP5, AZGP1P1, EXOC6B, VIP, KNL1, GLI2, CEACAM3,
FTSJ3, TPT1, ZNRF4, ALKBH4, TRIM15, GOLGA8G, TACR2, ZNHIT3, VPS45, PPP6R2, TRNAU1AP, PDE6A, PMCHL1, ZNF446, MS4A2, CPNE3, DHRS12, TUBB1, BTN1A1, SPTLC3, PPIF, ZNF639, CCDC87, IAPP, PARL
